Set: Choline-Alfoscerate
Species: Homo sapiens
Database: Enrichr library LINCS L1000 Chem Pert Consensus Sigs
Set type: genes differentially expressed after treatment with a drug or compound
Resource: https://maayanlab.cloud/sigcom-lincs/#/Download

Up-regulated or higher (247):
C1S, ABHD17A, PEA15, NDUFA5, MYLK, CYP1B1, SNAP25, ACTA2, SLC4A4, TNFSF10, KCNN4, DCN, PCP4, SC5D, MAMLD1, TM7SF2, METRN, TGFB1, TRIP6, PSMD6, GALNT3, ASPM, MLF2, NDRG3, PIEZO1,
SCN3A, DPYD, SOX9, TMED9, ATP2B2, SPARC, GALNT14, GPD1L, CFB, RGN, SOD2, ZNF22, ATP6V0E2, ECHDC2, DNAJA3, CHI3L1, GANAB, PDAP1, NRN1, NPY, PPP1R3C, HSPA12A, FMO2, PEG10, PDZK1IP1,
OAT, ARL8B, LTF, DNTT, HLA-DPB1, KDELR1, CREB1, FHIT, MRPS35, CALR, RBM34, RXRA, BCAM, BST2, CNN3, CS, AKR1B1, HNRNPA0, NR3C1, ATAD2, KIF18B, CADM1, TSC22D4, M6PR, OLFML2A,
EMP3, CD9, AGK, SST, FOXC1, KRT7, THAP12, TNPO3, NOTCH2, VPS45, VCAM1, MEX3D, TARP, CPE, E2F8, BEX3, YME1L1, CYCS, SLC15A2, CASD1, ID4, ITGAE, GJA1, PKD2, PENK,
FASN, HLA-DPA1, CD177, LTBP3, NUCB1, OBSL1, MAGEH1, MDFIC, ORC5, FXYD2, AURKB, RAD23B, COL9A2, MMP2, SYT11, PACSIN2, NDRG1, FAM111A, RCBTB2, PPARGC1A, MSMO1, KAZN, KRTAP1-1, TPM4, MMP7,
DLD, ZDHHC6, ACSL3, SHQ1, FGB, GPX3, AKAP9, MAGED1, LEPR, ALDH8A1, DNAJB2, IFI16, LTA4H, FAM3C, CYFIP1, ALG6, KIF11, ADD3, ARMCX3, ERF, GNAI1, G6PD, SCD, CMTM6, PAEP,
DDX11, DNM1L, IGLL1, DHFR, ID3, PHB2, CHEK2, FGG, XYLT1, LMO4, MRPS2, NSMF, DGKZ, RHOBTB3, AGT, PKM, HP, HAT1, NEFH, GPI, CX3CR1, PRKCA, ID1, GRWD1, LPAR6,
SPP1, CLSTN3, DBF4, GPER1, DLX2, PTPA, GNAS, TSPAN12, C1R, CCDC47, MYB, UQCRFS1, DBI, TFPI2, SNU13, PILRB, CHST2, RNF167, IGFBP5, APMAP, CP, CORO2B, SULF1, HSPA8, HLA-DQB1,
PBX3, C1RL, KCTD14, CXCL2, SMCO4, MIOS, ADO, POSTN, CXCL13, BET1, LUM, MPHOSPH9, SLC14A1, CDH2, FGA, TAF15, MFGE8, JCHAIN, ARHGAP44, AUTS2, TAGLN2, PRX, KCTD12, TRAPPC3, NUSAP1,
ZIC1, DEPP1, ADAMTS1, TOP2A, MELK, KIF15, NR2F1, SRGN, NUDT1, PDGFRA, ASCL1, DLST, KCNJ16, ARF5, KLHDC10, TIMP3, ELP5, MXRA7, NBPF10, SMAD1, CLDN10, PGGHG

Down-regulated or lower (246):
ABCC5, ABHD6, ACKR3, ACTA1, ACYP2, ADH5, ADIRF, ADM, AGTR1, AKAP1, AKR1B10, AKR1C1, AKR1C2, AKR1C3, ALDH1A1, ALDH3A1, AMDHD2, AMIGO2, ANK2, ANO1, ANXA1, ANXA3, APOD, AQP9, AREG,
ARPP19, ASPH, ATF3, ATP6V1G1, B4GALT4, BAG2, BEX1, BLVRB, BPHL, C5AR1, CAMK2N1, CAP2, CCN1, CCR7, CDC20, CDKN1A, CEACAM5, CFD, CHN2, CLIC1, CLIC5, CLPX, CNIH4, COL4A5, COLEC12,
COQ8A, CPM, CREB3L1, CREM, CSF2RB, CST1, CTSC, CTSZ, CXCL14, CYP4B1, DAXX, DES, DKK2, DSC3, DSG3, DUSP3, E2F3, EEF1A2, ELOB, ENPP1, ERVMER34-1, ESR1, ETS1, ETS2, F13A1,
F2RL1, FABP4, FAM169A, FAT4, FBN2, FCGBP, FCGRT, FILIP1L, FKBP14, FNDC3B, FOLR2, FPR1, GABRP, GDF15, GPR183, GPX2, GRIA2, GRP, GTF2H5, GTPBP8, HBB, HEPH, HERC5, HOMER2, HOXB6,
HOXB7, HSD17B2, HSPA2, HSPB8, HTR2B, IER5, IFI27, IFIT1, IFIT3, IGF1R, IGF2BP3, IKZF1, IL15RA, IL1A, IL1R1, IL7R, INSR, ISG15, ISG20, JPT1, KLF3, KLHL41, KRT13, KRT8, LAMA3,
LAP3, LGALS3BP, LGALS4, LYN, MAFG, MAGEA3, MAPK13, MARCKS, MBP, MCUR1, MDK, MFAP4, MFHAS1, MGLL, MLF1, MMP1, MMP10, MMP19, MRPS16, MRS2, MS4A1, MTUS1, MUC2, MX1, MX2,
MYH2, NELL2, NES, NFE2L1, NPY1R, NT5E, OAS3, OASL, OGFRL1, OPHN1, OSR2, PCNA, PCSK5, PEG3, PELI1, PFKFB3, PHLDA1, PIM1, PIR, PLAC8, PPARG, PPBP, PRSS12, PSMD11, RAB11FIP1,
RAB40B, RAMP1, RASSF2, RCAN1, REV3L, RGS5, RIPK2, RNASE1, RSAD2, RTN2, S100P, SASH1, SAT1, SCGB1D2, SCGB2A2, SEC62, SELENOP, SERPINA1, SERPINB5, SERPINB6, SERPINE1, SFN, SFRP1, SH3GL3, SLAMF7,
SLC12A2, SLC16A6, SLC27A2, SLC35E3, SLC39A8, SLC7A11, SLCO3A1, SLN, SMAD3, SPON2, SPRR3, SRC, SRPX2, STIMATE, STOM, SWAP70, TBC1D8, TBC1D9, TBCC, TFF1, TFF3, TGIF1, THBD, THBS4, TM4SF4,
TNFAIP6, TNIP1, TNNI2, TNNT1, TOB1, TPD52, TRH, TRPM4, TUBB2A, TWIST1, TXN, TXNIP, UPK1B, UPP1, VEGFA, VWF, WIPI1, ZBTB38, ZNF423, ZNF516, ZNF706
